Gene list: BAY1125976_LS 180
Species: Homo sapiens
Database: Harmonizome dataset Tahoe Therapeutics Tahoe 100M Perturbation Atlas
Description: BAY1125976 perturbation in LS 180 cell line (Tahoe Therapeutics)
Set type: drug perturbation
Association: gene-drug perturbation associations by differential expression of gene following drug perturbation
Measurement: gene expression by RNA-seq

Increased expression (100):
TPT1, HSP90AA1, HSP90B1, PTMA, RPS12, KRT18, RPL26, RPS8, RPS3, RPL9, PPP1R15A, FTL, RPL12, RPLP1, RPL37A, ACTG1, LMO7, KLF5, MYH9, RPS19, NAP1L1, ASPH, RPLP0, RPL19, HSPA8,
RPL23, MT2A, RPL35A, RPL34, RPL31, CALM1, RPS17, LDHA, ARL6IP1, RPL13A, RPL18, LOC102724023, TPI1, RPS24, CALM2, RPL36, ISG15, ENO1, RACK1, PLEC, EIF1, SQSTM1, HSP90AB1, CEACAM5, B2M,
KLF6, RPL3, RPL11, LAMA4, RPL17-C18orf32, HNRNPA1, TUBB4B, RPL7A, KRT19, SKP1, RPS27A, RPL7, DSPP, RPS2, EXT1, RPS27, MYL6, RPL30, RPL37, HNRNPH1, SPTAN1, RPL4, RPLP2, RPS15A, NACA,
ST13, HNRNPA2B1, TMSB4X, S100P, DNAJA1, HSPA5, NPM1, ERRFI1, SF3B2, AKAP12, H1-4, RPS5, H1-0, ANXA1, MARCHF3, IER3, SRP14, EEF1B2, BRD2, MYL12A, PSMA7, LAMB3, VIM, AFF1, RPL27

Decreased expression (100):
NPSR1, MUC6, GPHN, MUC5AC, CEMIP, GMDS, NALF1, AGAP1, TNS4, SLC7A11, ITGA6, GRIN2B, FLNB, GREB1L, PPARG, ANTXR2, ANXA2, PTEN, ITPR2, CALB1, RNF43, LRBA, P4HA1, MED13L, CADPS,
CD46, SCD, MGAT5, BCKDHB, PABPC1, SLCO1B3, BIRC6, NCOR1, MUC5B, ZFAND3, PATJ, PIGR, RNF217, ALCAM, CCSER1, PRSS3, APBB2, FTH1, TBC1D5, BCAT1, NFIA, SBF2, GOLGA4, ESYT2, FOXO1,
KDM4C, GPRC5A, CDC42BPA, NRXN3, PARD3, PTPRK, PTBP3, MSI2, SMYD3, RREB1, MBD5, FHIT, ABHD2, MAML2, TBL1XR1, MECOM, CASK, PDE4D, FAT1, HSD17B12, MDM2, PHLDA1, DLG1, ZCCHC7, JMJD1C,
ACTN4, MON2, IMMP2L, INSIG1, EEPD1, SAMD5, DLGAP1, PPP2R2A, KDM7A, CCNY, LRCH1, RIN2, ZNF292, FUT8, ITGB4, FOXP1, PTPRR, RBPJ, TRIM2, SLC35A3, LPP, FOSL1, SETD5, ARHGAP26, ANK3
